Gene set: KIRREL2
Species: Homo sapiens
Database: Enrichr library LINCS L1000 CRISPR KO Consensus Sigs
Set type: genes differentially expressed after knockdown, knockout, mutation or overexpression of the named gene
Resource: https://maayanlab.cloud/sigcom-lincs/#/Download

Up-regulated or higher (241):
ACBD3, ACSL1, ACSL3, ACSL5, ADAM8, ADH1B, ADIRF, ALOX5, AMDHD2, ANGPTL2, ANKRD12, APOD, AREG, ARHGAP29, ARL4A, ASPN, ASS1, AZGP1, AZU1, BPI, BRD4, BST2, BTG2, CAMP, CCN1,
CCN2, CD79A, CD9, CEACAM1, CEBPB, CFB, CHAC1, CHI3L1, CLC, CLDN3, CLDN4, CLEC3B, CLIC5, CNN3, COL17A1, COL6A2, COMP, CRYAB, CSRP1, CST6, CTBS, CTSD, CTSK, CTSV, CUTA,
CXCL13, CXCL14, CXCL8, CYP1B1, DCN, DDAH1, DEFA4, DEGS1, DLC1, DNAJB2, DSP, DUSP7, E2F3, EHF, ELF5, ELOVL5, EML3, ENAH, ENC1, EPCAM, FABP4, FAP, FKBP11, FNDC3B, FTH1,
FXYD3, G0S2, GABRP, GADD45A, GALNT1, GALNT3, GAS6, GEM, GLRX2, GNA11, GNAS, GOLIM4, GPRC5A, HAUS3, HMOX1, HSD17B12, HSD17B2, HSPA1A, HTRA1, ICAM2, IFI27, IFI30, IFI35, IFI44, IFI44L,
IFI6, IFIH1, IFIT1, IFIT2, IFIT3, IFITM1, IFITM2, INHBA, INHBB, IRF7, ISG15, JAG1, JCHAIN, KIF13B, KLF13, KLF5, KLK5, KRT14, KRT15, KRT17, KRT23, KRT7, LAMC2, LCN2, LEF1,
LIF, LMNA, LPL, LRFN4, LTF, LUM, MCOLN1, MICAL2, MLPH, MMP7, MOSPD1, MT1E, MT1G, MT1H, MT1M, MT1X, MX1, MX2, MXRA5, MYC, MYO6, MZB1, NCDN, NDUFV1, NFATC3,
NOTCH1, NPC1, NT5E, NUP58, OLFM4, P4HTM, PARP12, PDGFC, PDGFRB, PDLIM4, PDPK1, PDXK, PGGHG, PICALM, PLAAT3, PLAAT4, PLAU, PLIN1, PLK2, PLTP, POLR2L, POU2AF1, PRG2, PTK2B, PTP4A1,
PTX3, RAB9A, RELB, REXO2, RFTN1, RGL1, RGS2, RGS4, RHOD, RNASE1, RND3, RNF6, RPS27L, RRAGC, RSAD2, S100A2, SCGB1D2, SCGB2A2, SCPEP1, SCUBE2, SERPINB5, SERPING1, SFRP4, SIKE1, SLC20A1,
SLC26A2, SLC30A1, SLC3A2, SLC5A6, SLPI, SMAD7, SMPD1, SMURF2, SNAI2, SOX9, SP110, SPINK1, STAB1, STAT3, STK26, TACSTD2, TAGLN, TAP1, TAX1BP3, TGIF1, TIPARP, TM4SF1, TMBIM1, TNFRSF12A, TOB1,
TPP1, TPSAB1, TPSB2, TPST2, TSC22D4, TUBA4A, UBE2L6, USP25, VAMP2, VDR, VPS4B, VTCN1, WDR7, ZCCHC2, ZDHHC6, ZNF281

Down-regulated or lower (243):
ABCG2, ACADL, ACKR3, ACOX2, ACTB, ACTG2, ADAM28, ADGRE1, ADH7, ADM, AGTPBP1, AKR1B10, ALCAM, ALDH1A1, ALDH3A1, ALDOC, ANG, ANP32A, ANXA6, AP1S2, APEX1, ARG2, ASCL1, ASF1B, ASH2L,
ASPM, ATP5F1B, ATP6V1D, AURKB, BCAT1, BCL11A, BEX1, C7, CA2, CA3, CA9, CAMTA1, CAND1, CARHSP1, CARMIL1, CCNA2, CCNG1, CD200, CDCA3, CEACAM5, CETN2, CHEK2, CHGB, CLCA4, COG7,
COL4A6, COMMD10, COXFA4L2, CPE, CREB3L1, CSE1L, CST3, CSTA, CYP26A1, DES, DHFR, DHRS2, DHRS3, DLGAP5, DLK1, DLST, DMD, DUOX1, DUOX2, DZIP1, EEF1A2, EGLN3, EIF4B, EIF5A, ELP5,
EPB41L1, EXOC5, FABP6, FBN2, FGF13, FGFR3, FGL2, FHL1, FLI1, FMO2, FOXE1, FOXF1, FRY, FZD6, GASK1B, GCH1, GINS1, GINS2, GINS3, GLCE, GNAQ, GREB1, GSTA4, HAUS4, HBB,
HEY1, HHEX, HLF, HMGN5, HNRNPA1, HS3ST1, IFT52, IGF2BP3, IMPA2, ISL1, ITM2A, KCNJ16, KCNK3, KIF11, KLHL23, KRT13, KYNU, L1CAM, LDB3, LIG1, LY6D, LYZ, MAL, MAP3K5, MAP7,
MATN2, MB, MCF2L, MDFIC, ME1, MEIS1, MEIS2, MMP12, MSMB, MYBL2, MYH2, MYL6B, NCAPD3, NEFH, NEIL3, NELL2, NHERF1, NKX2-2, NOVA1, NPIPB3, NPM1, NPR3, NQO1, NQO2, NR2F2,
NTS, NUBP1, NUCKS1, NUDT21, NUSAP1, OIP5, OLFM1, OPHN1, OXA1L, P3H2, PAN2, PBX1, PCSK1, PDE4B, PGAP1, PGD, PITX1, PLAC8, PLCB1, PRC1, PRKD3, PRMT1, PRR11, PRUNE2, PSCA,
PTCH1, PTGER4, PTGES3, PTHLH, PTPRN2, R3HDM2, RBBP4, RBMX, RCBTB2, RET, RGS5, RMND1, RNF125, RPL10, RPS4Y1, RTN2, SALL2, SCD, SCD5, SCG2, SERPINB3, SERPINB4, SET, SLC17A3, SLC22A4,
SLC27A2, SLC35A5, SLC6A8, SMARCA1, SNAP25, SOX11, SPC25, SPRR3, SRC, SRSF1, SRSF6, SSBP2, ST3GAL6, STAR, STMN2, STON1, SUB1, SYNGR3, SYT1, TAF9B, TENM1, TFDP1, TFF1, TFPI, TKT,
TLR4, TNNT1, TOX, TPBG, TPM2, TPM4, TPX2, TRIM16, TRMT2B, TUBB, TUSC3, UQCRC2, UST, VANGL1, WNT5A, XPO7, ZBED8, ZNF652
